Gene set: Disorganisation Occurs Coincident Range GSE73784 1
Species: Homo sapiens
Database: Enrichr library RNAseq Automatic GEO Signatures Human
Study: GSE73784
Set type: genes differentially expressed between conditions of a GEO RNA-seq study

Up-regulated or higher (250):
FHOD3, PLSCR1, SSPN, CLMP, KRT23, TNFRSF21, C19orf33, CDH3, RPSAP52, SH3BGRL3, CA2, ACSL4, ANXA8, AFAP1L2, KCNN4, PPP1R18, PLXNA2, ERAP2, CD24, ZBED2, LHFPL6, PGAP4, ARHGAP25, ECHDC1, TMSB4X,
AKR1B1, ARHGAP23, SQLE, SFN, COTL1, SDC4, EFEMP1, LMNA, ETHE1, DNMBP, GPR87, TNS4, TNFRSF12A, IFI16, PRKCQ, CPNE8, CAP1, EHD2, COL4A2, ITGA3, CNN2, MEAK7, ERCC1, RBMS2, STOM,
CASP1, MYH9, INPP4B, AHR, DCBLD2, KRT7, EHD1, GNA15, LIPG, SQOR, EXT1, TIMP1, MICALL1, NME4, PAQR7, PYGL, B3GNT5, PTHLH, S100A14, SIRPA, APOBEC3C, ARPC2, NYNRIN, CAVIN1, FST,
VASP, MYO1E, WWTR1, TGFBR2, PLP2, ELK3, PDLIM4, FN1, FLNA, EFHD2, F3, MVP, S100A2, KRT19, THBS1, KCNK6, PPP4R1, ACTN1, BCAR3, PHLDB2, SULF2, HES2, MAPK13, AMOTL1, GALNT6,
S100A16, TINAGL1, IFFO2, PARD3, TFPI2, PKP2, KDSR, SPRR1B, MCC, CD59, S100A6, KRT6A, ARMCX1, OCIAD2, TPM2, BACE2, SYK, HOMER3, STAT6, SORBS3, ANXA2, INKA1, ARHGEF28, CERCAM, LAMP1,
PXN, MDFI, ITGB8, CD44, SEMA3A, ARAP3, CAV1, ETV4, DKK3, SERPINB2, MCAM, GPC1, ANO1, RAC2, LIMA1, FSCN1, MT1E, FBLIM1, GRN, CTSC, SCRN1, PGF, PLEKHA2, TSPAN1, SMAD3,
SLCO3A1, AMOTL2, GALNT3, TMEM256-PLSCR3, PDLIM1, IFNLR1, MET, B3GALNT1, SEMA7A, ADAM19, MYO1B, GJB3, PALM2AKAP2, ARMCX2, GJA1, KCTD12, CDC50B, ARHGDIB, SAA1, PAK1, GSTP1, SDC1, SGCE, MSMO1, PHLDB1,
CAV2, LGALS3, DMKN, ANGPTL4, TMEM40, JAK1, GJB5, TBC1D2, NXN, SPARC, FOXL1, NSG1, ANXA1, SPTBN1, TRIM29, FHL2, ADAM8, FRMD6, PLS3, PCSK9, MFAP2, FGFBP1, MMP1, EFNB1, TPM4,
CCNA1, ZYX, FOSL1, ANXA8L1, TACSTD2, MYOF, S100A3, IL4R, PLEK2, IER3, SH3BP1, TFCP2, GNAI2, RAB34, PRSS23, SLC12A4, COL4A1, ANXA3, LGALS1, KIFC3, TMSB10, B3GNT3, MSN, CDK6, HMGA2,
MXRA7, IGFBP4, AMIGO2, MT2A, TENM3, RUNX1, CARD10, EPHA2, S100A10, CALML3, KRT5, KANK1, BASP1, BDKRB2, KCNJ5-AS1, ARL4C, SOX15, DEPDC7, CD82, ITGB5, STK17A, ZFP36L2, OBSL1, VEGFC, ALDH7A1

Down-regulated or lower (250):
NUDT8, USP54, KANSL1L, CEBPA, FOLH1B, MCF2L, FOLH1, GRK1, MAGEA6, ZDHHC23, TAFA4, ARHGEF26, FNDC10, KIF1A, DLG3, ABHD2, ZCCHC24, MPC2, ZG16B, EGF, EPHX2, SAMD11, RP11-40A7.2, RP11-382M14.1, HPN,
GTF2H2C, GUCY1A1, STEAP2, RNF187, EPHX1, ALDH6A1, ABCC8, NREP, TMEM52, SARM1, KLK4, XAGE1B, ACADSB, PNPLA7, COQ8A, RAB26, TUB, DNASE2B, GAMT, XAGE1A, RANBP3L, PEG3, SLC16A10, CSMD1, UGT2B28,
GSC, PKDCC, ZIC5, SMKR1, PLPP1, SLC25A23, HID1, SOX8, LDHD, PPP3CA, SLC16A6, PAGE1, CKB, CGNL1, NDRG2, RAP1GAP, UGT2B15, PRKAR2B, SORD, STK39, CBX8, GTF2H2, GLYATL1P1, SELENBP1, RNF130,
CGREF1, AADAT, GLYATL1, CSAG1, GJB1, FCGBP, SLC25A45, GHR, RASEF, SFTPA2, ADH1C, RAMP1, ZBTB42, SLC35E2B, ADAM11, CHDH, DAGLA, MTND4P20, CPE, RASSF3, ASRGL1, MPP2, GLB1L2, PODXL, EFCAB12,
NBEAP3, SLC30A4, AR, GUCY1B1, ECH1, RPS6KL1, HGD, MOGAT2, EIF4EBP3, NKX3-1, EPHB3, DEPTOR, PKN1, NGEF, TERT, RFPL2, CARNS1, GCG, C11orf71, REPIN1, TRIM36, FZD4, KLK15, UGT2B17, GAGE12G,
DNASE1, PRR15L, KCNJ11, KLK2, EPHA3, TUBA3E, PCCB, PRAME, IQGAP2, CHPT1, PLEKHD1, ACADL, GNAZ, TTC6, PIK3R3, FAAH, PTGFR, TMSB15A, CYP2C18, PEBP4, EDA, SLC25A33, DDC, SLC44A4, MYH14,
LRRC20, TMEM125, NRN1, VIPR1, LYPD8, ATP6V0E2, PRKACB, ARRB1, STYXL2, GATA2, UGT2B11, SLC27A2, CMBL, CDH12, LYNX1, TPD52, DUXAP9, BAGE2, PEX10, ACSL1, SLAIN1, PPFIA2, MAPT, EPHA7, ST3GAL1,
CT45A10, IQANK1, AC093838.4, C9orf152, JAKMIP1, CYP4F62P, FGFRL1, TRPM2, WNT10B, TMEM184A, ALOX15, ENPP1, TJP3, ACSM3, MAGEA2B, RYR2, DOCK3, FOXA1, DBT, PLEKHB1, NEXMIF, SEMA6A, MLPH, GAGE2A, PACSIN1,
SLC9A2, CREB3L4, NCAM2, KLKP1, MCCC1, CLGN, CARD14, CDK19, SPIC, HOXB13, MARCKSL1, GAGE12F, NDUFB4, HLA-DMB, CXXC5, CHRNA2, TMEFF2, AMD1, P4HTM, ADAM22, MAGEA1, AIF1L, SRD5A3, ARFGEF3, PARP10,
CSAG3, HTR3A, PDX1, ATP10A, INPP5J, EEF1A2, SCML2, GAGE1, PODXL2, EPHA6, PABPC5, ABCD1, EFCC1, REEP6, IL17RB, SLC45A3, LPL, JAKMIP3, LIMCH1, DIO1, ERBB3, OACYLP, MAFB, ADGRL1, MYBPC1
